Organism: Homo sapiens
Source: Enrichr library RNAseq Automatic GEO Signatures Human
Set type: genes differentially expressed between conditions of a GEO RNA-seq study

Up-regulated or higher (250):
ABCA5, ADAM19, ADAMTS12, ADGRF5, AFAP1, AFF3, AHRR, ALDH1A3, ANKRD12, ANXA8, AP2A2, APCDD1L, AR, ARHGAP18, ARHGAP42, ARL10, ARL8B, ASAP1, ATG7, B3GNT7, BHLHE40, BIN1, BMS1P1, C22orf46P, C3,
CARD11, CBX5, CCDC69, CCND2, CCND3, CD74, CDA, CEMIP2, CFAP45, CH17-472G23.4, CKAP2L, CLMN, CNPY3, COL18A1, COL27A1, COL5A1, COL6A1, COL6A2, COL7A1, COL8A1, COXFA4L3, CPM, CRACR2A, CST1, CST4,
CTD-3214H19.4, CYP24A1, DAPK1, DBN1, DDX17, DICER1, DMRT2, DNM1, DOCK3, DSE, DYNC1H1, EEF1A2, EEF1D, EGFR, EHF, EIF3H, EPHB2, FADS1, FAM133A, FAM91A1, FANCD2, FBXO32, FHOD3, FSTL1, FUBP1,
GALNT10, GATD1, GOLM2, H1-0, H1-2, H2AC18, H2AC6, H2BC12L, H2BC4, H6PD, HAUS6, HDAC9, HDGF, HRH1, HSF1, HSPG2, HTATIP2, HTRA1, HYI, ICAM1, IER3, IL11, IL1A, IL1B, INHBA,
IRAK3, ITGA2, ITGB1, JAG1, KISS1, KRT7, KRT80, KYNU, LAMC2, LAPTM5, LCN2, LIMA1, LIMCH1, LPXN, LRIG1, LRP12, LSM3, LTBP2, LUC7L3, MAP3K2, MAPK13, MBP, MICAL2, MOCS1, MTBP,
MTCH1, MTCL2, MYEF2, MYEOV, NAP1L5, NAV1, NCOR2, NDUFB9, NDUFV2, NEDD4, NHERF2, NNT, NRIP1, NRP1, OR7E22P, OTUB2, PAPPA, PDLIM1, PDZK1IP1, PEAR1, PFN2, PHLDB2, PLAA, PLAC8, PLCB4,
PMEPA1, PNMA8A, POU2F2, PPIF, PPP4R1, PSMD13, PTK2, PTPN2, PTPRM, PUM3, PXDN, QPCT, RAD18, RAD50, RAF1, RAI14, RALBP1, RAP1GAP2, RGS10, RIC8A, RNMT, ROBO1, RP11-2C24.9, RP11-512F24.1, RPL32,
RPL7L1, RPLP2, RPS6, RRAGA, RRM2B, RUNX2, S1PR3, SAA1, SAA2, SAMD12, SCN5A, SEH1L, SEPTIN9, SERPINA1, SERPINB9, SERPINE1, SETD5, SH3BP2, SHISA2, SKIL, SLC20A1, SLC25A37, SLC37A2, SLC7A5, SLCO4A1,
SLFN13, SMC5, SPECC1, SQLE, SRGN, ST3GAL1, STC1, SUMO2, TATDN1, TBC1D12, TCEAL3, TENM3, TGFBR2, TGM2, THBD, TLR4, TMEM132A, TNFAIP2, TNFRSF11B, TNFSF15, TOMM6, TPM1, TRIO, TRNT1, TSPAN14,
TUSC3, TWSG1, TXLNA, TYMS, UBBP4, UBR5, USP12, VAPA, VEGFA, VHL, VIM, VIPR1, VNN1, WASH4P, WASHC5, WWC1, XAGE1A, XAGE1B, YWHAZ, ZBTB18, ZMIZ1, ZNF300, ZNF519, ZNF542P, ZNF76

Down-regulated or lower (250):
AASS, AC113404.1, ACAT1, ADAMTS1, ADAMTS9, ADD3, ADGRG6, AGPAT3, ALDH7A1, ANKRD1, ANKRD13A, ANKRD30A, APP, ARCN1, AREG, ARHGEF10, ARRDC4, ARSJ, ASPH, ATP1A3, ATP2B1, ATP2B4, ATP5F1B, ATP5MF-PTCD1, ATP5PO,
B3GNT5, BAG6, BCL11A, BCL7A, BDNF, BNIP3, BTBD3, BTG3, C21orf91, CA8, CALM3, CAMK1D, CAMK2D, CAV1, CAVIN2, CCDC77, CCT2, CCT8, CD24, CD63, CDC42EP3, CDH11, CDK4, CELF2, CITED2,
CRYBG3, CS, CSRP2, CSTB, CXADR, CXCR4, DKK1, DLAT, DPYSL2, DSP, DUSP5, DUSP6, ECH1, ECI2, EEF2, EIF4A2, EIF4EP2, EMB, EPB41L3, ERRFI1, ESM1, ESYT1, EVA1A, EXOC2, EXPH5,
F2RL2, FAABTP, FABP5, FAT3, FBXL7, FGD6, FGF13, FIG4, FLOT1, FN1, FOXA1, FOXM1, FRS2, FST, FYRD1, FZD4, G0S2, GALNT5, GART, GAS2L3, GCLC, GNG12, GRAMD2B, GSPT2, HMGN1,
HMGN5, HPSE, HS6ST3, HSP90B1, HSPA12A, HSPA13, HYOU1, ID4, IFIT1, IFIT2, IFIT3, IFNAR1, IKBIP, IL18R1, IL33R, IL7R, IRS1, IRS2, ITPR3, ITSN1, KCNQ3, KIF20A, KIFC1, KITLG, KLF5,
KLF6, KMT2A, KRR1, KRT19, LAYN, LMO7, LONP1, LOX, LPCAT1, LPIN2, LRRC20, LTN1, MBNL1, MBOAT2, MCTP2, MCUR1, METTL9, MITF, MMP1, MMP3, MSI2, MTRNR2L1, MTRNR2L12, MTRNR2L6, MYH10,
NAMPT, NCAM2, NEK7, NEMP1, NEO1, NKX2-1, NMNAT2, NOL7, NOMO1, NR2F1, NR3C2, NRG1, NRK, NTN4, OS9, PALS1, PARP8, PCDH7, PDE1C, PDXK, PEG10, PFKL, PGM5, PHLDA1, PLAT,
PLAU, PLAUR, PLPP3, POGLUT3, PRKCSH, PROS1, PRRC2A, PSAP, PTGS2, PTN, PTX3, PYGL, RAB21, RAB27B, RAB8B, RALGPS2, RAP1B, RASSF3, RBMS2, RDX, RFK, RFPL4A, RGS4, RMDN1, RND3,
RNF169, RNF41, ROR1, RP11-101E3.5, RP11-366M4.11, RPL36, RRM2, SCEL, SEL1L3, SEMA3A, SEMA3E, SEMA7A, SERPINB2, SFTA3, SH3RF2, SHMT2, SLCO1B3, SMURF2, SNHG32, SOCS2, SPANXD, SPRING1, SPRY2, SPTLC3, SRGAP1,
SRPRA, STARD3NL, STOM, STT3A, SYNE1, SYNE2, TBC1D15, TCF19, TFRC, TIAM1, TMEM170B, TMEM263, TMPRSS15, TNFAIP3, TTC3, TUBB, TXNDC5, TXNIP, USP16, USP25, WRNIP1, XPOT, YES1, ZNF395, ZNF716

Gene set: Thymidylate Synthase Maintains De-Differentiated GSE122953 1
Study: GSE122953
